Organism: Rattus norvegicus
Source: Enrichr library DrugMatrix
Set type: genes differentially expressed in rat or human cells and tissues after a compound
Resource: https://ntp.niehs.nih.gov/drugmatrix/

Up-regulated or higher (330):
Acaa1b, Acadm, Acot9, Acsm2, Actl6a, Adi1, Ahcy, Akap4, Akr1b1, Anapc2, Ankrd37, Apoo, Araf, Arf4, Arf5, Arl6, Arl6ip5, Arpc1a, Atp1b1, Atp5f1a, Atp5mc1, Atp5mc3, Atp5mf, Atp5pb, Atp6v0b,
Atp6v1c1, Babam2, Banf1, Bcap31, Bdh2, Bloc1s2, Bola1, Bola3, Bsg, Bzw1, C18h18orf32, C1galt1c1, C1h11orf98, Calm2, Calml4, Cbr4, Ccng1, Ccr5, Cdhr5, Cela1, Cggbp1, Chchd4, Chordc1, Chst10, Ciao2a,
Ciao2b, Cib1, Cinp, Clic5, Clk4, Clybl, Cmbl, Cmpk1, Commd6, Comt, Cox14, Cox7a2l, Cox7b, Cstb, Cul3, Cxcl12, Cyb5b, Dao, Dcxr, Decr1, Defb1, Dhrs11, Dnajc15, Dnpep, Dohh,
Dpp7, Dram2, Dusp2, Eef1b2, Eif2s1, Emc2, Emc6, Erlin1, Esd, Espn, Faap24, Fahd2a, Fam162a, Fbln5, Fcf1, Fmc1, Fn3k, Fth1, Fxyd2, G0s2, Gadd45a, Gadd45gip1, Gal, Galnt11, Gdf15,
Gemin6, Ggh, Glul, Glyatl2, Gnmt, Gpx8, Grpel1, Gsta3, Gstp1, Gtf2h5, H1f0, Hand1, Hbp1, Hddc3, Higd2a, Hikeshi, HIST1H4B, Hmga2, Hmgn3, Hnrnpf, Hopx, Hprt1, Hsbp1, Hspa5, Hspa8,
Hspbap1, Hspe1, Iah1, Ibsp, Igfbp2, Inmt, Isg20l1, Isyna1, Itm2c, Kcna2, Khk, Kmo, L3hypdh, Lactb2, Lage3, LOC103690178, Lrpprc, Lsm3, Ltap1, Lyz2, Maf1, Mag, Manf, Map2k5, Mcee,
Med21, Med6, Mgat1, Mgat3, Mgmt, Mgst1, Micos10, Mif, Mmp2, Mob4, Mpc1, Mrpl14, Mrpl16, Mrpl28, Mrpl30, Mrpl32, Mrpl41, Mrpl9, Mrps11, Mrps14, Mrps23, Mrps24, Mrps25, Mrps33, Msrb1,
Mtx2, Nae1, Nat8f3, Naxd, Ncbp1, Ndufa5, Ndufb11, Ndufb2, Ndufb5, Ndufb8, Nedd8, Nfe2l2, Nubp1, Nudt14, Nupr1, Oser1, Pacc1, Papss1, Pbld1, Pccb, Pcmtd2, Pcsk7, Pdcd6, Pde2a, Pdia3,
Pef1, Pfdn1, Pfdn5, Pgcka1, Phb2, Phlda3, Phpt1, Pklr, Plac8, Plau, Pmvk, Polr2g, Polr2i, Pop5, Ppcs, Ppm1f, Ppp1cb, Prdx4, Prpsap2, Psma6, Psmb10, Psmb7, Psmc2, Psmd13, Psme1,
Pth2r, Pxmp2, Rab17, Rab29, Rab5if, Ran, Rangrf, Rarres2, Rbbp7, Rbis, Rbp1, Rhoc, Rida, Rnaset2, Rnf7, Rpl10a, Rpl12, Rpl13a, Rpl32, Rpl35a, Rpl6, Rps10, Rps11, Rps15, Rps17,
Rps19, Rps20, Rps3a, Rps8, S100a1, S100a16, S100a4, Samm50, Sar1b, Sars1, Scoc, Scrn2, Sdcbp, Sdf2l1, Selenof, Selenoh, Selenop, Serp1, Sert1, Sertad1, Sfr1, Sh2b1, Skic8, Slc35b3, Slc37a4,
Slc7a12, Slco1a8, Smad5, Smim26, Smim7, Sms, Snrnp27, Snx2, Ssna1, St3gal6, Stmn1, Swi5, Tbca, Tbce, Tceal8, Tfam, Tff3, Timm10, Timm13, Timm8a1, Tm9sf2, Tmem126a, Tmem147, Tmem14c, Tmem183a,
Tmem208, Tmem256, Tmt1a, Tnfsf12, Tpsb2, Tsc22d3, Tst, Ttc1, Tyrobp, Ube2b, Ubl3, Ubl4a, Ubxn6, UGT1A6, Unc5a, Uqcc2, Uqcrh, Use1, Usp2, Uxt, Vamp5, Vdac2, Vps29, Washc3, Wfdc2,
Wls, Wtap, Yipf1, Zdhhc16, Zfand6

Down-regulated or lower (270):
Slc25a3, Gstt3, Ndufb10, Lhpp, Hbs1l, Acta2, Agxt2, Pmpca, Mpst, Immt, Acp2, Psmd2, Sorbs1, Dek, Rpl29, Rnf10, Pah, Clpx, Cd63, Cd74, Slc22a1, Msmo1, Ivns1abp, Wdr1, Kiaa1191,
Nr1h4, Tsc22d4, Hrg, Gclm, Mgll, Cfl1, Palm2akap2, Ldhal1, LOC685548, Ppp2r1b, Atp2b1, C13h1orf116, Lrpap1, Fam20c, Hadhb, Irf2bpl, Dpp4, Ldha, Egln1, Hnrnpm, Cox5a, Fbh1, Prelid1, Stat3, Ndrg1,
Slc25a30, Slc25a10, Vdac3, Pawr, Sptbn1, Hao2, Eci3, Oxa1l, Ephx2, Popdc2, Calb1, Sft2d2, Atp5f1c, Enpep, Ndel1, Sod1, Tmpo, Klf9, C1qbp, Cryz, Slc22a18, Eef2, Psmc5, Lamp1, Cops9,
Acss2, Abhd17c, Tmem51, Cdv3l1, Fbp1, Mrfap1, Crat, Wdfy1, Prlr, Xylb, Acox1, Wbp2, Klk1b3, Dgkg, Copz1, Tns1, Ptpa, RGD1561181, Etnk1, Tsc22d1, Snx5, RT1-Da, Dyrk2, Sparc, Fbxw5,
Pecr, Ivd, Nnt, Bri3, Nr2f2, Rtl8a, Anapc5, Arl2bp, Akr7a3, Gclc, Slc4a4, Cux1-ps1, Dusp3, Umod, Tcp1, Fbxw11, Tspan3, Rbm39, Pgk1, Slc19a1, Gsta2, Cisd3, LOC100125365, Map4k3, Alas2,
LOC690109, Uso1, Ccni, Erp29, Atp6v1a, Clta, Pck1, Nherf1, Nit1, Dusp7, Arid2, Cx3cl1, Ei24, Plcg1, Trim28, Acaa2, Aspa, Rps6, Stard7, Txnip, Grhpr, Prph, Dennd5a, Ehd1, Prps1,
Igfbp5, Abhd14b, Hdac6, Tubb4b, Ethe1, Chtopl1, Nap1l4, Mtarc2, Ppfibp1, Adss2, Pitpnb, Rpsa, Rpl10, Gatm, Tceal9, Pttg1ip, Ccdc47, Aadat, Cryab, Klc2, Rack1, Coa5, Egf, Cpped1, C13h1orf115,
Pxmp4, Smpd1, Ddx6, Bkgd, Slc22a12, Rfx7, Myadm, Furin, Acy1, Acads, Nipsnap1, Slc29a3, Tacr1, Adh1c, Ces1c, Ctsh, Crym, Msl2, Pgrmc2, Rnpep, Pyroxd2, Atrnl1, Plbd2, Glod5, Ak3,
Anp32a, Ptpro, Hnrnpk, Pgam1, Cycs, Dync1i2, Degs1, Uqcrc2, Apoe, Psat1, Rab11fip5, Ap2m1, Rnasek, Nedd4, Nisch, Eif4g2, Rad23b, Cisd1, Mrpl15, Gbe1, Gnb1, Folr1, Tgm2, Sumo3, Larp4b,
Gpx3, Ube2z, Med25, Slc22a2, Wsb2, Rbpms2, Plekhb2, Osgin1, Txn1, Akr1a1, Myh9, Dus1l, Epcam, Sgta, Tmed9, Ca2, Zfp36l1, Idh3g, Flna, Atp6ap2, RGD1564906, Stard10, Wdr13, Calm3, Nudt4,
Lrp2, Ldhb, Fmo1, C17h6orf62-ps1, Crtap, Pabir1, Glb1, Vegfa, Prss8, Psmd3, Diaph1, LOC120102456, Ndufs7, Tpt1, Eps8, Tln1, Upb1, Snrpb, Macrod1, Cotl1

Gene list: Epirubicin-2.7 mg/kg in Saline-Rat-Kidney-1d
